Organism: Homo sapiens
Source: Harmonizome dataset LINCS L1000 CMAP Signatures of Differentially Expressed Genes for Small Molecules
Set type: small molecule perturbation
Association: gene-small molecule associations by differential expression of gene following small molecule perturbation
Measurement: gene expression by L1000 assay

Increased expression (35):
TOX3, TEK, TCTA, MEIS2, 1060P11.3, IGFBP6, OSBPL10, MS4A4A, HBD, TMEM176B, CPM, MFAP5, CPE, GULP1, STC1, STS, EFNB2, SCGB1D2, HLA-DPA1, AMACR, TMSB15A, KCNJ2, ABCB1, ECI1, JAG1,
HAT1, VEGFA, PLN, MAFF, C1QB, STK26, TNFRSF21, CPA3, SORBS2, CHRDL1

Decreased expression (40):
FABP5, COL3A1, TSPAN3, GPRC5A, CYP1B1, ENO1, CTTN, AKR1B10, ELAVL1, SCD, MX2, KRT4, SELL, EIF4G1, MOXD1, S100A2, FZD7, TPD52, ID2, FOSL1, FLNA, SRSF6, HOXC10, BST2, PRR4,
MAB21L2, OXTR, CHI3L2, MUC5B, DEFB1, CXCL8, FAS, HOXC6, BEX1, HSPD1, CD55, PLK1, LOX, ANXA6, KLK11

Set: BRD-K32644160_Naphthalen-1-yl-(5-pyridin-4-yl-[1,3,4]thiadiazol-2-yl)-amine_HA1E_24.0_h_10.0_um
